Organism: Homo sapiens
Source: Harmonizome dataset LINCS L1000 CMAP Signatures of Differentially Expressed Genes for Small Molecules
Set type: small molecule perturbation
Association: gene-small molecule associations by differential expression of gene following small molecule perturbation
Measurement: gene expression by L1000 assay

Increased expression (37):
- 1060P11.3
- ABCB6 (ATP binding cassette subfamily B member 6 (LAN blood group))
- AHCYL1 (adenosylhomocysteinase like 1)
- AKR1C1 (aldo-keto reductase family 1 member C1)
- AKR1C2 (aldo-keto reductase family 1 member C2)
- ARG1 (arginase 1)
- ATP2B1 (ATPase plasma membrane Ca2+ transporting 1)
- C7 (complement C7)
- CCL19 (C-C motif chemokine ligand 19)
- CHRDL1 (chordin like 1)
- COL15A1 (collagen type XV alpha 1 chain)
- CTSH (cathepsin H)
- CXCL9 (C-X-C motif chemokine ligand 9)
- DHRS2 (dehydrogenase/reductase 2)
- DMD (dystrophin)
- DPT (dermatopontin)
- EPB41L4B (erythrocyte membrane protein band 4.1 like 4B)
- EPS8 (EGFR pathway substrate 8, signaling adaptor)
- FGFR3 (fibroblast growth factor receptor 3)
- FLRT2 (fibronectin leucine rich transmembrane protein 2)
- GNAI1 (G protein subunit alpha i1)
- GPNMB (glycoprotein nmb)
- GPX2 (glutathione peroxidase 2)
- GSTM3 (glutathione S-transferase mu 3)
- HOPX (HOP homeobox)
- MAOA (monoamine oxidase A)
- MTSS1 (MTSS I-BAR domain containing 1)
- OAT (ornithine aminotransferase)
- PCP4 (Purkinje cell protein 4)
- PLS3 (plastin 3)
- RELN (reelin)
- SLIT2 (slit guidance ligand 2)
- SPTSSA (serine palmitoyltransferase small subunit A)
- TBL1X (transducin beta like 1 X-linked)
- TENT5A (terminal nucleotidyltransferase 5A)
- TKTL1 (transketolase like 1)
- TP63 (tumor protein p63)

Decreased expression (31):
ADD3, BID, BMP7, CD1E, CLU, CRIP1, CTSZ, CXCL5, GABRP, GLIPR1, GRIA2, H4C3, KRT18, LXN, MICB, MYBL1, PDLIM5, PLAC8, PNMA8A, PPBP, PRKCA, PTX3, PXDN, RAB11FIP1, RBM34,
SLC5A3, SLC7A7, SORBS3, STC2, UCP2, XPNPEP1

Set: BRD-K35920785_2-(4-(2-chlorophenylamino)-6-(pyrrolidin-1-yl)-1,3,5-triazin-2-ylamino)ethanol wh-gc-round5-01_HA1E_24.0_h_10.0_um
